# MKNK2 knockdown 96h PC3

Organism: Homo sapiens
Source: Enrichr library L1000 Kinase and GPCR Perturbations
Set type: genes differentially expressed after knockdown, knockout, mutation or overexpression of the named gene
Resource: https://clue.io/

Up-regulated or higher (300):
AANAT ABCA7 ACE ACOT11 ACTG1 ADAM17 ADI1 AGPAT4 AGRN AP5Z1 APOBEC1 ARAP1 ARHGAP17 ARHGAP19 ARL4D ASB6 ASMTL-AS1 ASPSCR1 ATG12 ATRX AVP AVPR1A AVPR2 BAG6 BARX1
BAX BEAN1 BMX BRD7P3 BRMS1 BRSK2 BSDC1 BTBD18 C12orf43 C1orf35 CACFD1 CACNA1G CAMK1D CASP10 CATSPERG CCDC57 CCSER2 CCT8L2 CD1E CDK3 CDK5 CDKN1C CHMP5 CKS2 CLTB
CRB1 CRYBB1 CRYGA CTNNBL1 CYBB DAXX DCAF13 DDIT4 DDR1-DT DERL1 DGCR6L DGKG DHX58 DIAPH2 DISC1 DMAC2 DRD4 E2F3 ECE2 EFNA4 EIF2B5 ERBB3 ESM1 EXOG FER1L4
FGD2 FSCN1 FTL FUCA1 GABRQ GABRR2 GATA1 GATA2 GATB GCHFR GFRA3 GINS4 GIP GLRA2 GMPPB GOLGA4 GOLGA8G GPR173 GPR6 GRK5 GRN GTF3C5 H2AP H3C10 H3C8
HBE1 HDAC6 HES1 HNRNPK HRH3 HSD17B4 HSPA12A HUWE1 HYI IDUA IFNB1 IFT122 IGFBP5 IL18BP IL36R IL5RA INPP5D IRF2 IRF9 JRK KATNIP KCNA1 KCNJ5 KCNJ9 KDELR2
KIAA0753 KIFC3 KLHL1 KLHL12 KLK14 KRT32 KRTAP1-1 L3MBTL1 LAMP2 LCMT2 LCT LGALS8 LHX3 LILRA5 LIPF LOC100130741 LOC730227 LRRC61 LY6G5C MAP1A MAP2K5 MAPK4 MAS1 MAU2 MED14
MGAT3 MIR600HG MIR622 MOS MRPS15 MSX2 MTHFSD MTNR1B MYBPC3 MYH15 MYL9 NBR2 NCAPH2 NCOA3 NEU2 NGB NGLY1 NHLH1 NOS1 NPAT NPHP1 NPR3 NSD3 NTN3 NTRK2
NUDCD3 OSBP PASK PCDHA10 PCK2 PDYN PF4V1 PFKFB2 PFKL PHLDA2 PLEKHA8P1 PNRC1 POFUT2 POLRMT POMT2 POU2F2 PPARD PPARG PPIB PPIP5K1 PPP1R37 PPP6R2 PRDM12 PRKCD PROP1
PRP4K PRX PSG11 PSMB1 PSMD5 QPCTL RAP1GAP RARB RBBP5 RBM12B-AS1 RBM4B RBM7 RBPJL REPS1 RETREG2 RHOBTB2 RNF122 RNF31 RPL19 RPS2P45 RPS6KA2 RREB1 RRP8 RTEL1 SAFB2
SARDH SCAND2P SCMH1 SCN8A SEC14L3 SEC14L5 SEMA6B SERPIND1 SHPK SLC14A2 SLC24A1 SLC25A23 SLC25A38 SLC2A10 SLC30A3 SLC35A1 SLC35E2B SLC43A1 SLC8B1 SLC9A3 SLTM SOCS3 SORBS2 SOX13 SOX4
SPIN2A SPTBN5 SRP19 SSX3 ST3GAL2 SYNGR1 SZT2 TCF25 TCP10L3 TGM5 TIMP2 TKFC TLN1 TMEM131L TMEM143 TMEM238L TNPO2 TNPO3 TP53BP1 TRAIP TRBC2 TRIM31 TRIM33 TRPV5 TTLL5
UBE2Z UNC45A UNKL USP22 VAT1 VWA7 WDR48 WWC3 XRCC2 YEATS2 ZC3H12A ZC3H7B ZCCHC14 ZER1 ZFP36 ZFTRAF1 ZNF10 ZNF154 ZNF224 ZNF248 ZNF362 ZNF385D ZNF668 ZNF84 ZP2

Down-regulated or lower (300):
KIF1C, POLE3, MRPS2, RTL10, CACNB2, NSUN5P1, GNAT2, TBC1D29P, RPS27, OMP, DLD, PAPPA2, TSPAN4, CRLF3, PPM1A, WDCP, TAPBP, ZNF821, ZSCAN18, HNRNPH3, GPR85, SAGE1, E2F1, CLASP2, DICER1,
ANAPC5, CISD1, BICDL1, ADAM2, ANGEL2, ERC1, SLC5A5, ACTR10, TRMT11, DEPDC1, POT1, RRS1, TEDAR, MYO19, PKMYT1, MRPL22, NUP85, DHRS7, LOC51145, TRAF3, HTR5A, LINC01587, SPIN1, STX17, EIF2B3,
AMPH, YME1L1, LATS1, IAPP, DCAF17, SCN10A, CIITA, RAD54B, HP1BP3, CNGB3, PPP2R5E, PSMD7, KDM4D, TLCD3A, PLEKHH3, SOCS7, DMTF1, BMP8A, NDUFB6, DDX28, CCDC88C, MAP3K12, CARM1, HTR1B, GNAQ,
IFRD1, PARP2, RUSC1, ELP5, GDAP1L1, MAPKAPK5, ONECUT1, PRKG1, COQ6, GPR132, TARDBP, CENPA, UBQLN3, TMEM80, CDC42, DMAC2L, PHTF2, MOXD1, FLT4, TENM4, MAPK8IP2, CIDEC, KRT37, RBMY2FP, HMMR,
RASA1, COX10, PAX5, TBC1D19, DEDD, ABI2, CRH, CSK, ZMYND10, PRAMEF11, SPATA6L, RPS16, FRMD8, PON3, RPL36A, KLHL22, GLI2, STK39, TP53I11, STRADA, CTSL, CNPPD1, KCNC3, UFC1, MAP7D3,
CDCA3, ELOVL2, MRPL20, ENOPH1, RET, ADAM5, SMAD4, ZNF34, ELAC1, RAB1A, DYNC1LI2, ADAMTS3, IFT56, RPIA, CNNM4, TIMP1, GAGE3, SPX, SLC25A46, MBL1P, BUB1, G6PC3, DESI1, ZMYM5, MTMR6,
GAGE1, HDGFL3, GLYR1, MCM3, ERGIC2, MBNL1, METTL5, CHST3, TAF7L, TAF12, MIA2, UBN1, AVPR1B, GSTA1, SPAG7, TBXA2R, TMEM50A, HFE, CHTOP, DUS2, GTF3C3, EPYC, KIAA0040, PRSS50, MGST3,
PKP2, MASP1, SP1, HIPK3, DDX43, LARP4, SKIC8, STARD7, YAF2, F5, DUSP14, GLE1, KDM6B, ASNS, ARL2BP, RAN, TREX2, ZNF613, ZNF695, ITPA, UBR7, LINC01558, NAA38, BIRC3, CCDC25,
BCL7A, PBX1, AHCYL2, STX12, HEATR3, SOS1, HS2ST1, IL1RAPL2, DGKE, AP3S1, OR1A1, SOX2, KRTAP2-4, RCHY1, C1QB, SLC25A12, KIR3DX1, KDSR, CREB1, EFHC2, PRMT2, LRRC37BP1, RTF2, NDUFS1, TDRD7,
TINF2, DUSP3, WRNIP1, RPS29, MNAT1, IL1RAPL1, SGCB, SRSF10, ATP5MC3, PLD3, SERPINB13, FOXM1, YY2, LBR, NCBP1, CENPT, USP29, PRDX4, OXA1L, RAD51, FXN, TDRD3, EXOSC9, COG2, AIMP1,
OSM, SLC13A4, HCG26, TIMM9, CHD2, MMP26, H2AZ1, PIP4K2B, PAWR, PHKA1, APBB1, HIC1, PRKACA, TRAPPC3, FAM90A1, C1orf105, GAB2, TRAF6, ZDHHC18, SLC6A4, RPL7A, PIBF1, AMOT, RFX7, HCN4,
TNP1, HERC3, MC5R, RPA2, MEOX1, EMILIN2, PSMB2, SDHB, HPSE2, HSDL2, CLCN3, OR1G1, AGFG1, NSUN5P2, RPLP0, HLA-DRA, NUDT11, MYC, IGHG1, TADA2A, HRH1, KIF2C, RNF5, LOC339290, ENAH
